Gene set: MAPK13 knockdown 96h PC3
Species: Homo sapiens
Database: Enrichr library L1000 Kinase and GPCR Perturbations
Set type: genes differentially expressed after knockdown, knockout, mutation or overexpression of the named gene
Resource: https://clue.io/

Up-regulated or higher (300):
KIR3DL1, SPDEF, PPY2P, MAK, FMO6P, GATA2, RGSL1, GPR6, GPR31, RPS8, NOCT, FUT5, PDCD11, GGPS1, MAML3, EEF1B2, LCMT2, SSUH2, CDH15, TMEM8B, ZMYM5, USP4, EPB41L4A, DNAH3, HEBP1,
ZBTB44, SUPT20H, LINC01711, MASP1, HCG9, KAT6B, DNM2, NFE2, SPATA6L, HYDIN, ZGPAT, FAM153A, FRMD1, PCDHGB5, PKDREJ, FRAT1, OGFR, ACOT11, LRCH1, MEF2D, UNC93B1, RELA, PAQR4, CLOCK, H2BC13,
ZZEF1, ZFP2, XYLB, DNAI4, ZNF287, SLC35C1, MAU2, SLC8A1, CEP104, SSBP2, PTPN21, TDRKH, PRKCG, HS6ST1, MACF1, OGDHL, LOC100505870, ZFAND3, VWA7, TP53BP1, PHF20L1, PRO2012, PDHA1, KCNAB1, OR12D2,
PPP2R5E, H4C8, OASL, XCR1, PITPNM1, ZBED4, IFNA10, SART3, DNAAF11, C5AR2, HTR4, RNF17, MASP2, HTR2C, DNAH7, RAP1GAP, WRNIP1, UBXN1, BAIAP2, ARHGEF12, HCFC1, DRD2, NRL, KLHL18, TEKT2,
CIDEB, MAP2K2, CYTH2, IGLV1-40, LOC79999, DIAPH3, SULT1E1, IGLV4-60, INE1, CABP5, POSTN, DNAH6, PLEC, CEP170, CETN3, TSKU, NOS2, IFNA16, DNAI7, PRRX1, ESRRA, IFNA21, TBR1, FBP2, MTCL2,
GRIN1, IKZF2, MLLT3, C8orf44, TNRC6B, PRPF18, NPY6RP, CLXN, LINC00260, GJB4, B9D1, DISC1, LINC00574, RPL30, TTLL5, SMARCD3, LOXL3, SMAD4, BCL3, MPL, ATP6V1D, INO80D, KIR2DL3, GPR12, HDAC5,
MATN1, POLR2J4, INHBE, CEP152, MAP2K5, DRD1, TRIM10, EIPR1, VDAC2, ADAMTS6, ELK4, MCUB, LONP1, CFB, GPR157, CNNM4, RPL10A, PLAAT2, DHX16, TLE1, AFDN, ST3GAL5, HOXD3, OR3A3, KRCC1,
HS3ST3B1, TOGARAM1, MCM3AP, NUMA1, RPP38, LOC100130354, PLEKHG3, LOC257152, FUT2, OTUD4, IGKV4-1, NCR2, KCNA4, AP5Z1, RBM38, TMEM212, C2CD3, ZNF816, RARB, USP22, FOXN3-AS2, RPL22, AKAP10, RPS6KA6, CXCR1,
SLC25A12, RPL29, CCDC33, RNF185, PCDHB8, PACS2, GBX1, RIOX1, ANKMY1, CACNA1S, INTS3, HRH3, URB1, SLC30A4, MGAT3, CBLB, TRAPPC9, EPN3, ARAP1, NPY4R, WHR1, MIA2, INHBC, GPR137, FGF21,
PBX2, IP6K1, ZBTB22, MRPS16, TMEM143, FTSJ1, SYNJ2, ABCB11, PDCD6, PSG3, P2RY10, ZNF518A, SP2, SHARPIN, SMIM2, CRYGB, VNN3P, AIP, MGC2752, TPT1, CFAP74, CMKLR1, EEF2, SMR3A, MFSD11,
SLC28A1, IL21, NPHP4, JRK, EHMT2, HS3ST3A1, N4BP1, VPS11, OR1F2P, DMD, TBC1D31, IFT38, DBP, USP34, INTS15, RHPN1-AS1, BICRA, SEPTIN9, THAP3, SAMD14, PIK3R2, ZC3H7B, GPATCH4, NFKBIL1, ACR,
POMP, BTRC, MRPL41, DNAJA2, GPR85, SLC5A4, IER3, MYH14, LCN2, E2F8, GPHN, SCN8A, ZNF277, IL5RA, TPSG1, PQBP1, GTF3A, FAM182B, GJA5, S1PR2, GOLGA6A, ARFGEF2, CACNB2, PTPRB, IFIT2

Down-regulated or lower (300):
AAMDC, ABCC8, ACADSB, ACTL7B, ADAM18, ADARB2, ADCY10, ADRA1D, ADRB3, AGBL3, AKAP3, ALDH7A1, AMELY, ANKRD53, ANKS1B, ANP32CP, AP4S1, ASB1, ASB4, ASMT, ATP2B3, B3GALT1, B4GALT7, BACE1, BMP15,
BMP8A, BOK, BPY2, BTC, BTF3P11, BUB1, C10orf88, C13ORF41, C1orf159, C22orf31, C2CD5, CA14, CABYR, CADM4, CALML3, CAPN11, CASR, CCAR2, CCDC28A, CCDC86, CDC25C, CDH8, CDK2, CDKL1, CDKL2,
CDKL5, CDY1, CEMIP2, CERNA1, CFAP68, CHRD, CHRNE, CLCN1, CLDN14, CNGB1, CNGB3, COL19A1, CRACDL, CRISP1, CRYBA2, CTRC, CYB5A, CYLC1, CYLC2, CYP2A7P1, CYSLTR1, DAZL, DHRS7, DIAPH2-AS1, DMC1,
DMRT1, DPPA4, E2F1, ELOA2, ELSPBP1, ENO1, ETV3, EXOSC1, FABP2, FABP5, FGF17, FLJ21369, FNDC8, FTL, GABRA3, GAPDHS, GATA1, GEMIN7, GINS3, GIPR, GJA8, GLCE, GLP1R, GLRA1, GML,
GPR4, GPR45, GRM8, GSN-AS1, H2AP, H3-4, HABP4, HCRTR1, HEXA-AS1, HFE, HGC6.3, HIC1, HIKESHI, HIRIP3, HNRNPA3P1, HOXD1, HPSE2, ICOSLG, ID2B, IFNA6, IL9, ILK, ING4, INPP5D, IRGC,
IRS4, ITGAE, ITGB1, ITSN2, IZUMO4, JAK3, KCNH1, KCNH6, KCNV2, KDM4D, KIF25-AS1, KIR3DX1, KLF17P1, KLF8, KLK15, KLRA1P, KRT3, KRT35, KRTAP1-3, KRTAP5-9, LOC100131298, LOC100287483, LOC100505960, LOC100507164, LOC284244,
LOC441204, LOC51145, LOC57399, LY6G6E, LZTS1, MAGEC3, MANBA, MAP2K7, MAPK13, MCF2, METTL16, MINAR1, MIR600HG, MLL4, MMP20, MRPS12, MT2A, MTHFR, MTMR7, MTMR8, MTNR1A, MUSK, MYO15A, MYO7B, NAG18,
NAGPA, NCKIPSD, NECTIN1, NF2, NFATC4, NGB, NR1H3, NR2F6, NR6A1, NUP188, NUP43, ODF1, OR10C1, OR1A1, OR2J3, OR3A2, OR7C1, PAX3, PCDHA2, PCDHB17P, PCDHB6, PCLAF, PCYT1B, PDE11A, PDE12,
PDE6C, PHAF1, PHF24, PIGQ, PIN1P1, PKLR, PLCB2, PLOD3, POU1F1, POU3F3, POU6F1, PPIAL4A, PPP1R37, PRDM16, PRDM9, PRKN, PTPRJ, PTTG2, PYGO1, RAG2, RANBP1, RBMXL2, RFPL1, RFPL3S, RGS6,
RPA2, RPL11, RPL13A, RPL3, RPS18, RPS3A, RPS6, RS1, RUNX2, SAP130, SCAND2P, SCN2B, SCN5A, SEC61G, SERPINB6, SGPL1, SIGLEC8, SKP1, SLC18A1, SLC25A20, SLC35G2, SLC66A1, SLIT3, SMG7-AS1, SNTB2,
SOX1, SPACA1, SPATA31C2, SPATA31F2P, SSX5, STMN3, SYP, TACR1, TBC1D29P, TBX5, TEX12, TEX13A, TIMELESS, TIMM23, TIMP1, TLE6, TLR6, TMCO1, TMEM59L, TMUB2, TNFRSF25, TNKS, TNNI3K, TNP2, TP53TG5,
TRPC7, TRPM1, TSBP1, TSPY1, TSSK1B, TTTY2, TUBA8, VPS53, WWOX, ZCCHC4, ZFP37, ZNF200, ZNF225, ZNF239, ZNF407, ZNF440, ZNF442, ZNF549, ZNF550, ZNF614, ZNF79, ZNF80, ZNF821, ZNRF4, ZSCAN12
